# IB-MECA

Organism: Homo sapiens
Source: Enrichr library LINCS L1000 Chem Pert Consensus Sigs
Set type: genes differentially expressed after treatment with a drug or compound
Resource: https://maayanlab.cloud/sigcom-lincs/#/Download

Up-regulated or higher (249):
A2M, AATF, ACKR3, ACLY, ADGRG6, ADIRF, AIM2, AK4, AKR1B10, AKR1C3, ALOX5, AMIGO2, AMMECR1, ANO1, ANOS1, APOBEC3A, APOD, AQP1, AR, ASPH, BARD1, BCHE, BEX1, BLMH, BMP2,
BRCA1, BRD4, CA2, CADM1, CANX, CCL2, CCNB1, CD14, CD163, CD36, CD93, CDC20, CDC25A, CDK2, CDK4, CENPE, CENPF, CFD, CLGN, CLU, CNPY2, CNPY3, COL15A1, COL4A5, COL4A6,
CORO1C, CPB1, CPE, CRIP1, CRISP3, CST3, CTSC, CUX1, CXCL12, CXCL14, CXCL9, CYBB, CYP4B1, DDX21, DHRS2, DNAJA3, DNAJB6, DNMT1, DUSP4, EGLN3, EIF4G1, EIF5A, EIF5B, ELAC2, ENPP1,
EPB41L3, ESR1, EZR, F13A1, FABP4, FABP6, FAM174B, FBXL12, FBXO21, FCER1G, FCN1, FGF13, FGFR1, FGFR2, FGL2, FKBP4, FNDC3B, FOXA1, FRZB, FYB1, G0S2, GBP2, GLIPR1, GNG11, GPC3,
GPR171, GSTM3, GTSE1, GUCY1A1, GZMB, HACD2, HAT1, HELLS, HIC2, HK2, HNRNPA1, HNRNPAB, HOXB6, HOXB7, HSPA4, HSPB8, IGFBP4, IGFBP5, IKZF1, IL7R, INSR, IRF8, ITPR1, JMJD6, KAT6A,
KCNJ15, KCNK3, KIF20A, KYNU, L1CAM, LAMB1, LCMT2, LEF1, LMNB1, LMO2, LOXL2, LPCAT1, LRP8, LRRFIP1, LYZ, MAFB, MAN2A1, MAP4K4, MDK, MGP, MNDA, MRPL20, MYLIP, NAAA, NAIP,
NCAPG, NETO2, NLGN4X, NOLC1, NOVA1, NPY1R, NRGN, NRP1, NTRK2, OIP5, OLFM1, OPN3, P2RX5, PAX5, PBX1, PCCB, PCSK1, PDE10A, PFKFB3, PGAM1, PHLDA1, PIP, PIP4K2A, PLPP1, PNN,
POLR3K, PPARG, PPOX, PPP2R5A, PRF1, PRKCB, PSAP, PSMD11, PTGER3, PTGER4, PTPRG, RBM47, REEP1, RGS5, RIOX2, RPS6KA5, RRM2, RRP15, RTN1, RUFY2, RUFY3, RXYLT1, S100A12, SCGB1D2, SCGB2A2,
SCUBE2, SELENBP1, SEMA6A, SEPHS1, SERINC5, SERPINA1, SETBP1, SFRP1, SLC20A1, SLC24A3, SLC25A13, SLC2A1, SLC38A1, SLC39A6, SLC6A8, SNTB2, SPARCL1, SRM, ST3GAL1, ST3GAL6, STC1, STUB1, TAF1D, TBL1X, TCN1,
TFF1, TFF3, TGFBI, TGFBR3, THBD, THOC2, TIMELESS, TKT, TMBIM6, TMT1A, TNFRSF21, TPBG, TYROBP, UBE2C, UBE2G2, UCP2, UNC13B, USP7, VDAC1, VLDLR, ZC3HAV1, ZNF160, ZNF562, ZNF721

Down-regulated or lower (244):
ACSL3, ACTA2, ADARB1, AHNAK2, AKT3, ALDH3A2, ALDH3B1, ANXA1, AOX1, ARHGAP22, ARID5B, ASS1, ATF3, BAMBI, BBOX1, BGN, BIK, BIN1, C1RL, C1S, CAVIN3, CCNG2, CD151, CD52, CD58,
CD59, CD84, CEMIP, CFB, CHAC1, CHI3L1, CHMP5, CLDN10, CLDN3, CLDN4, COCH, CORO1A, COXFA4, CSTA, CTSD, CTSV, CXCL3, CXCL5, CYCS, CYP51A1, DAPK1, DEPP1, DIPK1A, DKK3, DMPK,
DNAJB2, DNAJB9, DSP, DUSP2, EAF2, ECHDC2, EFNA1, EHD2, ELF3, EMP1, EPS8L2, ETHE1, F3, FAM3C, FAS, FBLN2, FGFR3, FGGY, FNTA, FOXC1, GABARAPL2, GABRP, GADD45A, GADD45B, GAPDH,
GAS6, GATAD1, GDPD5, GGH, GLO1, GNAI1, GNAS, GNG10, GPX4, GRAMD2B, GSAP, GSDME, GSTP1, HACD1, HAS1, HBD, HDAC5, HDAC9, HIVEP2, HMGCS1, HOPX, HSD17B12, HTRA1, ICA1, IDH2,
IFITM1, IFITM2, IFITM3, IGFBP6, IGLL1, IL2RG, INHBA, ITGB4, ITPKC, JUNB, JUND, KDELR3, KLF2, KLHL24, KLK10, KLK11, KLK5, KRT14, KRT15, KRT16, KRT17, KRT23, KRT5, KRT6A, KRT6B,
LACTB2, LAMC2, LCN2, LEPR, LGALS1, LTF, LZTS3, MARK4, ME1, MET, MFAP5, MFGE8, MMP12, MMP7, MRPL23, MSMB, MSMO1, MT1E, MUC16, MUC5B, MYL12B, MYO6, NMRK1, NOP53, NOTCH1,
NPDC1, NR1D2, NR3C1, NT5E, NXT2, OPTN, OSBPL3, OSBPL9, PAK1, PCNA, PDGFRB, PENK, PERP, PGGHG, PHLDA2, PIEZO1, PIK3C2A, PLD3, POLR1D, POPDC3, PPL, PPP1CB, PPP1R13L, PPP1R15A, PRMT1,
PSTPIP2, PTX3, PXDC1, RASA1, RELB, RFK, RFTN1, RGCC, RPS27L, RRAS, RTN2, SCEL, SCRG1, SDC1, SEL1L3, SELENOW, SERPINB5, SERPINB7, SERPING1, SGPP1, SIGIRR, SIRT3, SKP1, SLC15A2, SLC67A1,
SLPI, SMAGP, SMURF2, SNCA, SNRPD2, SORBS2, SPARC, SPINK2, SPRR1B, SRGN, ST6GAL1, STK38L, STYXL1, SUN1, TACSTD2, TARBP1, TIMP3, TM4SF1, TM4SF4, TMC5, TMEM267, TMEM38B, TNFAIP3, TNFRSF12A, TNIP1,
TPM2, TRAPPC3, TRIM22, TRIP6, TSC22D3, TSPAN8, TSPO, TUBA4A, TUBB2A, WDR7, WDTC1, WNT5B, XYLT1, YPEL5, ZFP36, ZFP36L2, ZIC1, ZMYM2, ZNF277
